Organism: Homo sapiens
Source: Harmonizome dataset LINCS L1000 CMAP CRISPR Knockout Consensus Signatures
Set type: gene perturbation
Association: gene-gene associations by differential expression of gene A following perturbation of gene B
Measurement: gene expression by L1000 assay

Increased expression (250):
ZDHHC6, CXCL14, FABP4, GNAS, PLAT, LUM, SFRP1, TNC, LCP1, PLA2G2A, DCHS1, CD40, PRDX2, RET, C3, A2M, PDLIM3, MXRA5, REEP1, MFAP4, MOXD1, TFF1, TCIM, RGS1, NAT1,
NES, MTUS1, DNAJA3, USP7, FCGBP, ASPN, ADH1B, STAP2, RTN2, ACSL5, SCUBE2, MBD1, ABCA8, SYNM, CHEK2, SERPINF1, LXN, SOX11, POSTN, MYH11, PRUNE2, LGALS3BP, GAS1, EGR2, CD36,
DES, NFASC, CEACAM1, RGS5, PBX1, GPC3, DPYSL3, ANOS1, MFAP2, GSTA4, SLIT2, EPHB2, STK10, FBP1, HLA-DPA1, JAM3, IGF1, COLEC12, BST2, COL3A1, PALMD, MAOB, FRZB, ADGRG2, HPGD,
RNASEH2A, PCSK1, EEF1A2, TSPAN8, CEACAM5, OAS1, PDGFD, ASS1, TMSB15A, PSAT1, ARAP3, FOXF1, BEX3, BCHE, JMJD6, PODXL, EMP2, SERPINB9, MLPH, MAB21L2, FSTL1, UCP2, C1R, HEY1, TIMP3,
TGFB1I1, FBN1, KRT2, NNMT, MEIS2, LOXL2, LMO2, PTCH1, ZEB1, EFEMP2, CH25H, ACTG2, PLXNC1, COL1A2, CCL11, PDZRN3, FILIP1L, EGR3, SCD, DDR2, NID1, TNNI2, LTB, CEP15, CCRL2,
RPL10, LAMP5, MYBPC1, IL11RA, TNNI1, ABLIM1, FXYD6, PTGIS, SPRY1, MYLK, DCN, LTF, TGFBR3, GREM1, TMEM255A, PDE4B, CTSK, SNCAIP, SAMSN1, RARRES2, ALDH1A2, TYRP1, PLN, ZCCHC24, SLCO4A1,
PTK2, ARMCX2, SEPTIN10, CFB, SORBS1, MB, GOLM1, EPB41L3, INSM1, VWA5A, PER3, COX7A1, MRPS16, CREM, KDM5D, ATP10B, ASAP3, STON1, TRAF1, CD93, OLFM1, NANS, CCL20, NAV2, TBC1D4,
SRPX, MTARC1, BNC2, DAG1, MYL11, C7, NPY1R, PLIN2, KCNS3, LAMA4, TTN, MYH10, MAN1C1, ACTC1, DACH1, PIP, CARD8, SLC43A3, TNFSF10, ACTN2, PLAAT3, IKBKE, MMP2, KANK2, GBP2,
RBPMS, KLHL41, GIMAP6, MYBPC2, JADE2, ECE1, GLT8D2, MIA, CSRP3, ITPKB, NR4A2, ADIPOQ, WIPF1, PPP2R3A, CSF2RB, PDZD2, RHOBTB3, MGP, OXTR, JAM2, UCHL3, ITPRID2, PMEL, SPINK5, GPC4,
FBLN5, SLN, EFNA5, TNS1, MYL1, LAGE3, COL5A2, CDKN1C, NDN, AGTR1, L1CAM, ALPK3, CDC20, LSM8, MTMR11, PIH1D1, FHOD3, CAV3, LIG1, LIMCH1, VASH1, KIF20A, CDH5, SUSD4, GABRE

Decreased expression (248):
CSTA, SYNGR3, CASP2, S100A8, FGFR3, SERPINB2, ANXA1, EREG, S100A9, GAPDH, AREG, PERP, PAK1, TBL1XR1, NDRG1, MAP7, KRAS, CYP1B1, H1-2, BIK, DSP, GLUL, TPD52L1, SMURF2, KRT6A,
KRT19, PDP1, CST3, AZU1, LYN, LGALS2, CD9, BTG1, FOXC1, HIPK3, SLC15A2, STK26, KLHL24, PPM1H, ELANE, H2BC5, OAT, POLG2, KRT14, ALDH5A1, CIAO3, EIF5A, CST7, ITPR1, GPRC5A,
APLP2, TARP, MMP9, DNAJC6, SELENOP, S100A12, UBA6, SYT1, IFI6, BAMBI, ADAM9, WASL, CCDC85B, GSTP1, NFAT5, KRT13, NRXN2, CALB1, XIC, PCP4, NBPF10, ENC1, YBX3, COCH, CAV2,
CDH3, CLDN7, F2RL1, RNF128, SPATA20, B4GALT6, SNAPC1, SLC14A1, SLC3A1, PTPN4, CLU, HBB, UFL1, RCAN1, SINHCAF, H2AC25, PGAM1, OPN3, PLCB1, MPO, DIRAS2, PRSS21, HOMER3, PRTN3, PRKCZ,
CCDC88A, TFDP2, VASP, HSPA1A, ZNF165, FOXD1, RAP1GAP2, TGIF1, RAB11FIP1, CCNG2, FOLR1, ATP8B4, GADD45A, ACSM3, LGALS3, MAP3K1, YWHAH, EIF2S3, COBL, PTK2B, SPOP, CYBB, ALDH1A1, RNASE2, PTHLH,
AKR1C3, NCF2, NFATC3, GRB14, LBH, LCN2, NT5E, SCN3A, GUCY2C, AKAP7, ZNF652, TGFA, CEBPD, HDDC2, SAT1, SLC38A1, MRPL12, H2AC8, NPC2, FGGY, HSPA8, BRD2, HDAC9, SH3YL1, STC2,
PIK3R1, SGPP1, JAG1, HNRNPL, SNTB1, REL, GLUD1, C3orf52, MMP13, CCNA2, IGLL1, MAN1A1, MDM4, DSE, CLEC11A, GRK2, DLX5, PCDH9, TRAPPC6A, TFEC, CLCA2, RBM47, KYNU, RNF19B, SRPK2,
GSR, NUTF2, PLEKHB2, IPO13, ZNF395, H2BC12, CMAHP, TPSAB1, AKR1C1, SSR3, KPNA4, TMOD3, PPP2R5E, TMEM106B, CCK, CYP1A1, IPCEF1, GALNT3, ZBED2, IL18, TUFT1, NQO1, PTP4A1, USP46, SMURF1,
EAF2, CD79A, DNTT, EPCAM, PPP3R1, H2AC6, UBE2W, CD38, TSPOAP1, BCL3, SPINT1, BAALC, EXOSC4, TSPAN5, S100A7, TACSTD2, GNPTAB, CCNB1IP1, STK39, MZB1, AOC1, SMG7, HGD, CTNNB1, POU2AF1,
ACAN, FXYD2, BPGM, REV3L, PENK, JAK2, ARID1A, C1GALT1, PIK3CA, SPINT2, NIP7, TNFRSF12A, TYMS, KRT15, CTNND1, RND1, WSB2, APOBEC3B, MMP1, FLRT3, ALCAM, MYO1B, SH2D1A

Gene set: TMEM71
transmembrane protein 71 (NCBI Entrez Gene Database, 137835)
Link: https://ncbi.nlm.nih.gov/gene/137835
